Organism: Homo sapiens
Source: Enrichr library LINCS L1000 Chem Pert
Set type: genes differentially expressed after treatment with a drug or compound
Resource: https://clue.io/

Up-regulated or higher (115):
- GOLGA1 (golgin A1)
- EIF4EBP2 (eukaryotic translation initiation factor 4E binding protein 2)
- DNAH6 (dynein axonemal heavy chain 6)
- ASMT (acetylserotonin O-methyltransferase)
- CDC14B (cell division cycle 14B)
- EN1 (engrailed homeobox 1)
- CERS4 (ceramide synthase 4)
- RHOV (ras homolog family member V)
- INHBE (inhibin subunit beta E)
- SPAG7 (sperm associated antigen 7)
- HADHA (hydroxyacyl-CoA dehydrogenase trifunctional multienzyme complex subunit alpha)
- TRIM13 (tripartite motif containing 13)
- CFH (complement factor H)
- COL1A1 (collagen type I alpha 1 chain)
- EIF1AX (eukaryotic translation initiation factor 1A X-linked)
- KIF2C (kinesin family member 2C)
- CACNG5 (calcium voltage-gated channel auxiliary subunit gamma 5)
- EHD2 (EH domain containing 2)
- HNRNPA3 (heterogeneous nuclear ribonucleoprotein A3)
- TSEN2 (tRNA splicing endonuclease subunit 2)
- GRM5 (glutamate metabotropic receptor 5)
- ARL4D (ARF like GTPase 4D)
- HOMER2 (homer scaffold protein 2)
- RAP1GAP (RAP1 GTPase activating protein)
- FBXL12 (F-box and leucine rich repeat protein 12)
- ACVR1 (activin A receptor type 1)
- CACNG4 (calcium voltage-gated channel auxiliary subunit gamma 4)
- CCDC92 (coiled-coil domain containing 92)
- PRCP (prolylcarboxypeptidase)
- CCR9 (C-C motif chemokine receptor 9)
- EDDM3B (epididymal protein 3B)
- CD55 (CD55 molecule (Cromer blood group))
- BMP3 (bone morphogenetic protein 3)
- PPIL2 (peptidylprolyl isomerase like 2)
- ATP2B1 (ATPase plasma membrane Ca2+ transporting 1)
- CHRNA4 (cholinergic receptor nicotinic alpha 4 subunit)
- MAPKAPK5 (MAPK activated protein kinase 5)
- HLA-DRA (major histocompatibility complex, class II, DR alpha)
- CBLL1 (Cbl proto-oncogene like 1)
- APOE (apolipoprotein E)
- AMDHD2 (amidohydrolase domain containing 2)
- NOX5 (NADPH oxidase 5)
- XK (X-linked Kx blood group antigen, Kell and VPS13A binding protein)
- LILRB3 (leukocyte immunoglobulin like receptor B3)
- ANO2 (anoctamin 2)
- SORBS3 (sorbin and SH3 domain containing 3)
- DDX28 (DEAD-box helicase 28)
- HLA-DMA (major histocompatibility complex, class II, DM alpha)
- CCHCR1 (coiled-coil alpha-helical rod protein 1)
- BET1 (Bet1 golgi vesicular membrane trafficking protein)
- CXCL9 (C-X-C motif chemokine ligand 9)
- NKAPD1 (NKAP domain containing 1)
- ARHGAP35 (Rho GTPase activating protein 35)
- DNAJC6 (DnaJ heat shock protein family (Hsp40) member C6)
- APMAP (adipocyte plasma membrane associated protein)
- C11orf71 (chromosome 11 open reading frame 71)
- CLIP3 (CAP-Gly domain containing linker protein 3)
- RBM15B (RNA binding motif protein 15B)
- ETAA1 (ETAA1 activator of ATR kinase)
- UBQLN2 (ubiquilin 2)
- KRT10 (keratin 10)
- FAM131B (family with sequence similarity 131 member B)
- CDC14A (cell division cycle 14A)
- GYPA (glycophorin A (MNS blood group))
- ADH5 (alcohol dehydrogenase 5 (class III), chi polypeptide)
- AK2 (adenylate kinase 2)
- EPS15 (epidermal growth factor receptor pathway substrate 15)
- MARS1 (methionyl-tRNA synthetase 1)
- PKP3 (plakophilin 3)
- ZNF132 (zinc finger protein 132)
- JUN (Jun proto-oncogene, AP-1 transcription factor subunit)
- PPP1CC (protein phosphatase 1 catalytic subunit gamma)
- MNAT1 (MNAT1 component of CDK activating kinase)
- ABCD3 (ATP binding cassette subfamily D member 3)
- DCK (deoxycytidine kinase)
- CCDC59 (coiled-coil domain containing 59)
- ALDH18A1 (aldehyde dehydrogenase 18 family member A1)
- SMYD3 (SET and MYND domain containing 3)
- TMEM230 (transmembrane protein 230)
- ADCYAP1 (adenylate cyclase activating polypeptide 1)
- LSM14A (LSM14A mRNA processing body assembly factor)
- ASIC2 (acid sensing ion channel subunit 2)
- TMEM97 (transmembrane protein 97)
- DSG2 (desmoglein 2)
- ESYT1 (extended synaptotagmin 1)
- GABRB3 (gamma-aminobutyric acid type A receptor subunit beta3)
- CALU (calumenin)
- HEMK1 (HemK methyltransferase 1, mitochondrial release factors N(5)-glutamine)
- TOR1AIP1 (torsin 1A interacting protein 1)
- ATG9A (autophagy related 9A)
- TENT4A (terminal nucleotidyltransferase 4A)
- CDK5R1 (cyclin dependent kinase 5 regulatory subunit 1)
- ST8SIA3 (ST8 alpha-N-acetyl-neuraminide alpha-2,8-sialyltransferase 3)
- APPBP2 (amyloid beta precursor protein binding protein 2)
- ANO1 (anoctamin 1)
- MEST (mesoderm specific transcript)
- NOX4 (NADPH oxidase 4)
- ABCC8 (ATP binding cassette subfamily C member 8)
- HCG4B (HLA complex group 4B)
- P4HTM (prolyl 4-hydroxylase, transmembrane)
- ARSD (arylsulfatase D)
- HNF4G (hepatocyte nuclear factor 4 gamma)
- ABCC6 (ATP binding cassette subfamily C member 6)
- ITPR1 (inositol 1,4,5-trisphosphate receptor type 1)
- CDC25B (cell division cycle 25B)
- CREB3L1 (cAMP responsive element binding protein 3 like 1)
- NRF1 (nuclear respiratory factor 1)
- PTGDR (prostaglandin D2 receptor)
- HS3ST1 (heparan sulfate-glucosamine 3-sulfotransferase 1)
- NAXD (NAD(P)HX dehydratase)
- HIGD1B (HIG1 hypoxia inducible domain family member 1B)
- GRN (granulin precursor)
- CEP72 (centrosomal protein 72)
- B9D2 (B9 domain containing 2)
- NPY (neuropeptide Y)

Down-regulated or lower (47):
- GRAMD4 (GRAM domain containing 4)
- KIF22 (kinesin family member 22)
- SMNDC1 (survival motor neuron domain containing 1)
- DOK1 (docking protein 1)
- TMEM242 (transmembrane protein 242)
- MYL9 (myosin light chain 9)
- DTNA (dystrobrevin alpha)
- HSF1 (heat shock transcription factor 1)
- FKBP1A (FKBP prolyl isomerase 1A)
- NR0B2 (nuclear receptor subfamily 0 group B member 2)
- P4HA2 (prolyl 4-hydroxylase subunit alpha 2)
- CMPK1 (cytidine/uridine monophosphate kinase 1)
- HIF1A (hypoxia inducible factor 1 subunit alpha)
- CTAG2 (cancer/testis antigen 2)
- ACOT7 (acyl-CoA thioesterase 7)
- DICER1 (dicer 1, ribonuclease III)
- NUS1P3 (NUS1 pseudogene 3)
- AURKA (aurora kinase A)
- TUBB6 (tubulin beta 6 class V)
- COPB2 (coat protein complex I subunit beta 2)
- HNRNPH2 (heterogeneous nuclear ribonucleoprotein H2)
- OXCT1 (3-oxoacid CoA-transferase 1)
- CPNE3 (copine 3)
- BAD (BCL2 associated agonist of cell death)
- PAICS (phosphoribosylaminoimidazole carboxylase and phosphoribosylaminoimidazolesuccinocarboxamide synthase)
- CD80 (CD80 molecule)
- ASGR1 (asialoglycoprotein receptor 1)
- NR0B1 (nuclear receptor subfamily 0 group B member 1)
- BCL7A (BAF chromatin remodeling complex subunit BCL7A)
- FBN1 (fibrillin 1)
- CETN3 (centrin 3)
- IGSF3 (immunoglobulin superfamily member 3)
- HMGN4 (high mobility group nucleosomal binding domain 4)
- ULK2 (unc-51 like autophagy activating kinase 2)
- GNA11 (G protein subunit alpha 11)
- HMBS (hydroxymethylbilane synthase)
- CROCCP3 (CROCC pseudogene 3)
- PRR5 (proline rich 5)
- CABIN1 (calcineurin binding protein 1)
- CHIC2 (cysteine rich hydrophobic domain 2)
- DAXX (death domain associated protein)
- SEC63 (SEC63 protein translocation regulator)
- ATP6V1D (ATPase H+ transporting V1 subunit D)
- CALM3 (calmodulin 3)
- ZMYM2 (zinc finger MYM-type containing 2)
- VAT1 (vesicle amine transport 1)
- RECK (reversion inducing cysteine rich protein with kazal motifs)

Set: CPC007 VCAP 24H-BRD-A47816767-10.0
